Gene list: Up-regulated Genes In Cerebellum Of 6 Mon HD Q140 Mice Vs Q20 GSE78270
Species: Homo sapiens
Database: Enrichr library HDSigDB Human 2021
Study: GSE78270
Set type: gene signatures collected for Huntington's disease research
Resource: https://www.hdinhd.org/

Genes (1430):
ARHGEF33, IPO11, UHMK1, ROBO2, DNAJC6, PCNX1, ZFPM2, MAP1B, MAP9, KIAA1217, IPCEF1, ARRB1, RGS8, MYH10, KCNH1, NRK, DGKB, GNG12, CYB5D1, PCDHA11, HEATR5B, MYO10, LRRC58, NUP50, YOD1,
MDGA2, BZW1, EPHA3, UBL4A, PDE3A, EFR3A, MMGT1, ZNF526, GALNT17, CELF2, SYNCRIP, ZSWIM5, ANK3, SLC4A8, CACNA2D2, ZNF281, GLYR1, GPM6B, CEP135, TMEM132C, ATP8B2, ATP2B4, CACNG5, PIP4K2B, CPEB3,
BCL9, ZNF148, GPR22, FOXK1, PRKAB2, RNF128, ATP2A2, HECTD1, DTNA, RAD54L2, GPR161, MAP2K6, NUP58, SLC44A5, ARHGAP44, SEC16A, HIPK3, AHR, HDLBP, COPG2, SLC9A9, CHRNA7, NCAM2, HIF1A, CNNM2,
ZDHHC17, ZBTB33, ANKRD17, POLR3A, ANKIB1, SCAI, TPP2, CACNB2, HNRNPD, SLC39A10, CDC42BPA, NUP214, SLC7A1, PYGO1, RPS6KA5, SCAPER, THAP12, MAML3, NOP58, ARHGAP12, SMAD3, FNDC3A, PDE7B, DOP1B, ITCH,
SHISA9, PRRG3, ATAD2B, TLL1, KCNS2, HIPK2, PTPRN2, HMCN1, JAK1, ATP8A1, ADAM10, DIP2C, CCDC186, GPM6A, NOMO3, TCF4, ELOVL6, SPEN, RTN1, CACNA1D, ARID1B, CTTNBP2, PANK3, GTF3C3, NCOR1,
ZNF407, WASHC2A, LUZP2, SCN11A, MAN1A2, CDH20, AMPH, CASK, DDX6, DPYSL5, CLCN3, MGAT5, ACVR1C, GRID2, RAB5B, FAF2, LGR5, UTRN, RICTOR, ATP6V1A, GRIN2B, MEX3C, SRCAP, SEC24D, PCDHB4,
FSTL4, GPD1L, JAKMIP3, ASB3, CDH12, TBC1D16, SPON1, DENND4A, MRC1, LRP8, XPO4, RO60, BRI3BP, ZNF518B, GPHN, ARHGAP31, EPHA4, CLTC, SPTAN1, PPM1H, DAG1, AKAP11, EPC2, RNF150, PAQR9,
AGPAT3, SPIRE1, MAP3K5, UBR2, SCARB2, TPBG, PIGG, GABRA1, TNC, PBRM1, SETD7, MTMR3, PJA2, FASN, HSPA13, ZNF235, DACH1, FGD4, RPRD2, ZNF333, NOL4, BRSK2, LYSMD3, ADGRL3, NOL6,
PI4KA, GPALPP1, SLC36A4, NIPAL3, ARHGAP6, MBNL2, PTPRR, ZNF608, WDR33, CNTN3, BROX, ZNF136, ITSN1, CDH2, OSBPL6, BACH1, PPIG, TNPO2, ANO3, GPR63, RB1CC1, RALGPS1, REL, ITGAV, LPGAT1,
PTGES3, ARFGEF2, PCDH20, PIAS1, PTPRE, TJP1, TSHZ1, CDS2, GALNT13, AGL, RPS6KA6, ERCC3, TIAM2, CMYA5, GRM7, DLD, SRRM2, ZNF532, ASPH, FLT3, GRIA2, WASF3, ARHGEF9, FANCM, TTLL5,
MAP2, ARMC8, ZZEF1, SRGAP1, VPS33A, PLCB4, CNTNAP5, S100PBP, DIPK2A, ADCYAP1R1, ZXDA, MLPH, FIG4, MNDA, SLC35F3, GARRE1, CSNK1G3, CNTNAP2, MIB1, MTUS2, CADPS, DDX21, TBC1D15, PDE4D, REPS2,
GAS7, TENM3, GPAM, MEF2A, PTPN4, INTS6, CLOCK, SOCS4, ARAP2, TNFRSF18, SOX4, EFNA5, EDEM3, MAN2A1, TRAPPC10, CIT, ABL2, RYR2, BRINP2, KCTD8, PDE5A, NHLRC2, TTC21B, DGKG, NAV1,
PCDH15, PRRC1, DHX8, SCN8A, VPS36, RAVER2, LPIN2, DCC, TRPC1, SAMD8, TANC2, DCK, MFAP3, EIF4EBP2, ZEB1, KCNH5, PLXDC2, COL12A1, ANKRD44, SCAF8, HSPA4L, HIPK1, NYAP2, CYRIA, PCDHB13,
JPH1, ATRX, VKORC1L1, PRRC2C, PDPR, CDK5R1, PCDHB2, TLCD4, HECW1, DOCK3, XRN1, ATRN, ESF1, CLEC16A, DYNC1I1, STRN, KCNMA1, GRID2IP, ZNF516, ARHGEF12, PTPRM, APLP2, ARFGEF1, EZH1, ATP2B2,
GNAQ, AGO2, KLHL24, TENM2, KIF1A, NSD1, ALCAM, SLC16A14, KBTBD7, PCDHB14, CDH8, SIKE1, LRRC4, CHMP1B2P, SV2B, USP22, KIAA1549L, SCAF11, TAOK1, SEC22C, SLC9A3, LGR6, MTMR9, GSK3B, CD300LF,
CLCN4, SOX5, OSBPL11, PPP1R14C, LARGE1, SCRN1, SYN2, MRTFB, ASH1L, PIGK, PREX2, ZDHHC2, ZHX1, SCN1A, PTPRZ1, DISC1, SESTD1, UBFD1, ATG2B, SHANK2, PLCB3, SPOCK1, RPS6KA3, CHMP1B, TTBK2,
FBXL17, LANCL3, GNAL, GABBR1, PPP1R12A, UNC13C, ARHGAP26, TRHDE, CERT1, TMPPE, PATL1, CDK7, ATF2, NSD2, HECA, ZNF551, CHRFAM7A, DHX9, RNF24, GRIA3, USP6NL, ELMOD1, MAGI2, ANKRD40, RAB11FIP4,
KCNC3, LARP4, SYNJ2, TOLLIP, MYO16, MDGA1, GPKOW, PPP1R16B, ADNP, KLHDC2, GABRG2, NELL1, ERN1, ZYG11B, SLC22A15, AFF4, NCOA6, RGS17, GPRASP1, ZNF800, REV3L, RPS6KC1, PCGF3, KAT6A, SLC60A1,
SMAD2, MTCL3, DNER, CHM, PHACTR1, ANAPC1, PHTF2, MYNN, RELN, SETBP1, STK24, MEG3, TAF1, HIVEP3, GOLIM4, FBXO30, NRIP1, ITFG1, CEP350, HIF1AN, FGD6, CPS1, LRFN5, SPRY3, ARHGEF38,
UNC5C, PDPK1, CEP126, ABCG1, DDB1, POM121B, TMEM74, SP3, CDH18, SMARCAL1, LIMCH1, ADD1, BCL11A, INPP4B, CPEB4, MTX3, DNAJC13, DIS3, OPA1, BCL2L11, MASTL, RALGAPB, DUSP4, COA7, ASTN2,
TRPC4, SYNDIG1, CYFIP2, PDP1, MCTP1, GAREM1, MFAP3L, PTK2, SMCR8, SHISA6, SKIL, BRINP3, LINGO4, PGR, ETV3, TOPORS, GABBR2, SERINC1, LMBRD1, ROBO1, MANSC1, SEMA5A, TNIK, SYNJ1, CNTN1,
PRKAR2A, TLN2, WWP2, PTPN3, ITGA6, USP37, DNAJC5, UGGT1, SIN3A, HEATR5A, PTPRG, GSPT1, PRPF8, NT5E, IGF2R, TRPC3, CC2D2A, IRS1, STXBP1, SLC35F1, ANKDD1A, GAD2, TMOD2, CACNA1A, SNX27,
CHML, LRRK2, NBEA, KDM2A, TTC28, NETO2, MEGF9, KIAA1958, AQR, SENP7, CNTLN, TPR, PLEKHM3, AGO1, ZNF142, ANGPT1, PCDHB15, RGS7BP, EPHB2, ASTN1, PBX3, TBC1D24, PPP2R2C, CCDC50, TMTC1,
IGSF10, RDX, SMC3, CCDC88A, PSD3, DOC2B, WNK3, KIF5C, FGF14, LRCH1, TNKS, CDC42SE2, PLXNA2, USP47, RC3H1, ANK1, RRAGD, SLC25A12, SCN2A, RASGRP1, DMXL2, POLR2B, CLCN5, CREBRF, CCDC82,
PALM2AKAP2, PGAP1, KIF3A, FRYL, PTBP3, MTPN, CTNND2, SRL, FBXL20, SLITRK2, MYT1, MAPK1, LDLRAD4, ATP2B1, PIBF1, LMTK2, CAMSAP2, HMGCR, MYT1L, CACNA1G, ATF7, TRIM9, B3GAT2, BCORL1, MAP1A,
CACNA2D1, CORIN, PRKCB, SV2C, RABGAP1L, NECTIN3, HMBOX1, TARS3, SOBP, GABRB2, PHF13, SNX12, ATP2C1, TANC1, CDYL2, RAB3GAP2, DMXL1, DCAF5, ATL2, ICMT, FSBP, KIF3C, TRPS1, JARID2, DICER1,
FILIP1, GPD2, FRMPD4, AGPAT5, RNF6, RIMS3, NR3C1, NT5C2, HRH2, DPP8, POLR2A, YY1, LCOR, LHFPL2, ARSB, NUFIP2, RAPGEF1, CEP170, VCPIP1, B3GNT5, ARID4B, DNAJC27, GRIK1, FOXP2, NARF,
ABCA5, SPTB, TUT7, WDFY3, ZNF644, KIRREL3, USP9Y, TRABD2B, ZBTB38, CALN1, NLGN1, EPG5, CERS4, VPS35, RGS6, SIAH3, MARCHF6, SNRNP200, STK4, APBA1, ELL2, EPHA5, NAV3, PCDHB6, ALKBH8,
SLITRK5, MUC15, CDNF, LINGO2, CDH7, GRID1, TAF1L, ARHGAP5, WARS2, RIPOR2, FNIP1, ST8SIA1, SLC20A1, PRRC2B, BAG4, ARHGAP32, TPMT, ZNF275, UBE4B, TFDP2, UNC5D, ARHGAP35, AMOTL1, SAMD5, MED13,
NHSL2, SUSD6, PTCHD4, TANGO6, EMC7, PKN2, LRRTM2, CADM2, NRXN1, NCSTN, EML6, KBTBD2, DCP2, SYNRG, SLC19A3, B4GALT6, RAB21, NECAB1, SLC39A6, E2F3, GRIA1, ARHGAP20, PPP4R4, SLC5A1, MFN2,
TRIP12, RAD21, APC, PHACTR2, B3GALT1, NOS1AP, CCSER2, AUTS2, CLMN, CCNY, PPP3CB, VPS53, IKZF5, NUP98, NDNF, MACROD2, NOL10, LCORL, WASHC2C, ADGRL2, FMN1, ARMCX4, NUDT21, SOWAHB, ATF7IP,
FRRS1L, DNM3, ABCD2, KIF21B, ZFYVE9, SF3B3, BPTF, TIAM1, SS18L1, MAP3K9, IARS1, USP13, SEL1L, NR3C2, MT-ND4L, CHST11, PCNX2, PDE4B, SP1, PDP2, FBXL21P, HS6ST2, ARID4A, CLASP1, KCNAB1,
TDRKH, RNF152, WIPI1, FAM168A, CHD9, RIC1, CKAP5, DOK6, TULP4, GFOD1, MTA3, GPATCH2, KIDINS220, CRKL, SASH1, CCSER1, TTC9, NUP153, EXOC2, MPPED2, HTR1B, CTNNA3, HPCAL4, KDM5B, MTR,
RAPH1, MFHAS1, USP11, NR2C2, VWA8, DCAF7, CNTNAP4, SYT11, KANTR, KCNA3, INPP1, CDH4, MOB1B, P2RX7, STARD4, CRYBG3, RFX7, LONRF2, MADD, LRBA, FER, PLXNA4, ZNF382, SEZ6L, SEMA3A,
KCTD12, PRKCA, KSR2, NCOA7, PPP2R3A, OBI1, FABP7, SLC2A9, TM9SF3, FHIP2A, TUBGCP5, ZC3H12B, GBF1, PURB, NLK, PIKFYVE, MAPRE1, ELF1, ETS2, ABR, NCAM1, PREPL, SOX6, RBM33, STIM1,
SV2A, ITIH5, ZNF462, FMN2, LSM11, FBXO21, NUP160, DENND5A, KCNN3, ITPR1, PNPLA8, ATM, RAB3C, PDCL, RUNX1T1, ABCA1, CNTN4, BIRC8, SPTBN1, POM121, SLC25A32, PRDM11, TBC1D32, STRIP2, USP46,
CSMD3, KMT2E, CRNKL1, AKAP12, RALGAPA2, ZNRF3, KITLG, AP1G1, USP32, SMC1A, SPECC1L, MARCHF4, KIF1B, CTTNBP2NL, SPOCK2, SNTG1, ANKRD52, PDK3, ANKS1B, URB2, VEZF1, PCDHB8, PCSK6, AMOT, RAP1GAP2,
TM6SF1, GNAO1, DIS3L2, MAPK6, ZMAT3, MTSS1, SORBS1, SLC1A3, ST18, GRIK2, ITSN2, DCLK2, LGR4, EPM2AIP1, ALPK2, GLG1, ARID2, AKT3, DIDO1, NOVA2, PLCXD2, THAP2, POU2F1, GIGYF2, SLIT3,
CDK13, HELZ, ADGRB3, FAM117B, VPS13D, MPRIP, DPY19L3, EP300, SLC7A14, JAKMIP2, KAT6B, GPR176, INPP4A, FYN, PRKD3, KIAA0232, CAMK1D, ERLEC1, OGFRL1, LEMD3, FHOD3, FADS6, EBF1, RAD50, ARK2C,
CAP2, GOLGA3, SLC43A2, PAX6, GDI1, HS2ST1, ADRA1A, CADM1, EGFR, TMEM255A, STOX2, EIF1AY, ATP6V0A1, APPBP2, EXOC6, STEAP2, GPC6, PPFIA2, DIAPH2, ATRNL1, ATE1, SGIP1, MYADM, ADRA2B, GALNT1,
MAP3K13, SGTB, CD47, PARP4, CACNG2, ABLIM3, HHIP, RAB3GAP1, TMEM63C, UBXN8, COPA, TMTC2, FCHSD2, ADAMTS4, DHX15, RANBP17, ATXN1L, GAN, BTBD3, SLC12A5, PCSK1, ZDHHC21, ZNF521, PAG1, NAPB,
DOCK4, CGGBP1, ULK2, IMPG2, DNAJC16, GUCY1A1, KLF7, GOLGA4, USP9X, GRM1, ACACA, NPTX1, ZC3H12C, RNF17, TGS1, HDAC4, AFF1, TRIM33, SENP5, DNAH6, SLC8A1, ELOVL2, ATF6, RSF1, KPNA6,
LSAMP, LHX1, RAB30, WDR1, PCDH17, TNPO1, PLAGL2, ATP2B3, DOP1A, IL6ST, PRKG1, FLRT3, NCALD, SGCD, RAG1, ZNRF2, PPP1R9A, SETX, JADE1, DNM2, GPR155, VLDLR, RBFOX2, IPO7, AGFG1,
ACSL4, GPR75-ASB3, TIPARP, SYT4, RDH11, GNL3L, ANK2, HLCS, UBA6, WDR44, PFKP, PUM2, STRN3, RNF144B, EFR3B, PDGFRA, MBTPS2, SORL1, ADNP2, BTBD8, DYRK2, WDR7, TNKS2, FAM78B, ZFAND2A,
TUB, JMJD1C, SLC24A2, WAPL, HIVEP1, SYT10, ADARB1, RGS9, CNOT1, CACNA1B, MGAT4A, NOMO2, SPOPL, CLIP4, STON2, ZNF292, TRAPPC8, KALRN, SMAD4, THRAP3, PCDHB12, SYT2, TMX4, GABRA2, CHD2,
NCOA2, N4BP1, ATXN7, HP1BP3, ZNF609, USP53, STAM, MYO5A, OSBPL10, NCKAP1, KLHL28, MRS2, PPP2R5E, SLCO5A1, BRINP1, NOMO1, AKAP10, FAM120C, CHD7, CYTH3, GNA13, SYT1, NCOA1, SLC12A6, WWP1,
TNFRSF11B, ATP2A3, SLC6A15, MTOR, INTS12, ERC2, GRAMD1B, PRKCI, NT5DC3, CD300LD, IL1RAPL1, SPATA31F3, RORA, SLC35D4, BRD10, USP6, ANO5, BAZ2B, FAXC, THSD7A, PLCB1, PMS1, GPR158, CUX1, BBX,
DSTYK, DSCAM, KIAA0586, UBE3C, UBR3, PCDHB11, RSBN1, TRO, NEDD4L, USP51, KCNB2, RGMB, DLGAP1, PREX1, PCDHB7, USP24, TAF3, PBX1, PPM1L, ZNF804A, TBCK, KCND3, CEP76, NOS1, PCDH10,
MIR9-2HG, GGPS1, ZNF354C, EEA1, PPP1R12B, ZMYM2, NALCN, EIF1AX, RNF214, TTL, TRMT9B, FRMD4A, NUAK1, USP45, MARCKS, FUT9, ELOA, ATP8A2, NRCAM, KLHL9, FEM1C, TBL1Y, CALB2, LRRN3, ANKRD33B,
HERC3, ATP13A3, CUL4A, FAT1, USP15, DAGLA, KPNA1, DISP2, RASAL2, CAMSAP1, DLC1, TACC1, SUGT1, DOCK11, SNAPC1, TOP2B, MPDZ, KIF3B, ZMIZ1, SEMA3E, PHF3, CDH11, CARF, YIPF6, PCDH9,
SEPTIN3, F8, RALGAPA1, KANSL1, TRIM66, TBC1D30, ANKRD50, PSD2, AMD1, TRIM44, DUSP6, PCDHB5, CADM3, TRAPPC11, PLXDC1, ADAMTSL1, TMEM132D, AKAP6, BTBD10, TRRAP, PYHIN1, SYT14, ME3, XKR4, RIMS2,
FAM91A1, SUPT6H, LMBRD2, GALNT11, RASA2, RET, FRY, MYO1B, SLC4A10, PTCH1, UBE3A, SLK, CAPN5, SHPRH, ABI3BP, ZNF670, ARMH3, ITGA1, MAGEE1, RASA1, GTF3C4, FAM168B, BAZ2A, PLPPR4, COG5,
VPS13B, CSRNP3, PAFAH1B1, TMEM170B, SEMA6D, PCM1, MINAR1, UTP25, SYNPR, SMCHD1, CSMD1, PLAA, TCEANC2, FAM13B, SVIL, SFRP4, ZNF418, CA8, RNF216, FAM107B, DAAM1, IPO5, SLITRK1, MCC, TGFBRAP1,
DIPK1C, SATB1, FAM184B, ELFN2, ADAM23, LRRC4C, TRAF3IP2, LARP1, NDST1, KLF8, AMER2, DLG2, DEPTOR, GRIK3, ZNF607, UPRT, ABLIM2, TNR, SAMD4A, LARP4B, ITPR2, ADD3, MIMS1, POGK, SCYL2,
DPF3, CYFIP1, ZXDB, TMED8, FEM1B, MED12L, CLCN6, EPHA7, HSD17B7, BTBD7, ELMO1, UBXN2A, MINDY2, APBA2, SLC25A44, PARVA, PHF6, CHD6, SLC38A1, LRCH4, KPNA4, PROM1, HCFC1, PCDH1, PDS5B,
CECR2, ME2, MIA3, HDAC9, MBD5, DNAJB14, SLITRK4, WASHC5, CMTR2, ARHGEF11, LAMA2, POFUT3, ETV1, DMD, PDE4DIP, TBL1X, DHX36, POM121C, ELP1, SESN3, XIAP, ADAMTS3, DDX17, MEF2C, BCL2L13,
LRRN1, HCN1, PDPK2P, SNX13, DPP10, DGKH, RTF1, PHF14, SORCS3, AP2B1, SLITRK3, NSF, L1CAM, CREBBP, PPP1R7, PIK3CA, ZFR, CBFA2T3, FOXJ3, SPAG9, RNF217, SYN3, LRP1B, HINFP, STK17B,
DYNC2H1, CMTM4, STAM2, XPR1, ELMO2
